# Increased/decreased drug resistance in K-562, Formaldehyde 150.0 µM

Organism: Homo sapiens
Source: BioGRID ORCS
Library: Brunello (human) (CRISPRn, knockout, Cas9)
Format: Pool, positive and negative selection
Genes scored: 19114
Analysis: EdgeR
Hit criterion: Score.1 (Log2) > 0.05 AND Score.2 (FDR) < 0.01 OR Score.1 (Log2) < -0.05 AND Score.2 (FDR) < 0.01
Study: Zhao Y (2020), PMID 33189395

A CRISPR screen was carried out to identify candidate genes that increase sensitivity or resistance to formaldehyde when disrupted.

Hits (971):
OIP5, NFKBIE, LIX1L, EPOP, QRFP, PTH2, F8A2, FAM120AOS, BHLHE22, TSPY1, PEX39, POU5F1, MORN1, CT47A6, CT47A8, XYLT1, CT47A3, NR5A1, AHNAK2, APPL2, KLF14, EGR4, PIGZ, PRDM6, VKORC1L1,
BBC3, PPP1R14C, EXOSC6, ZNF425, KLF1, SCML4, SLC2A11, H1-2, LEMD2, CCDC62, DNAJC5, CT47A11, CREG1, CFAP276, PRSS1, CYB5D2, PAK2, CT47A5, CITED4, AMPD2, ATE1, C2orf80, TTC22, ST6GALNAC5, FAM133B,
RAX2, CXorf49B, SBNO2, PTPRCAP, AQP12B, SMPX, RNASE1, LAMTOR4, PGRMC1, PRRX1, FAM89B, RTL8B, SPRYD4, TAL1, MS4A10, LAMTOR3, TBL1Y, SLC25A24, FLCN, RBMS2, VANGL1, TMEM54, SOX14, VAX1, PAOX,
POMC, COP1, CD300E, FRMD1, HMX3, TSPY3, RASEF, MAGEH1, ANO1, SRCIN1, PPM1D, TMEM190, GDF7, FOXQ1, TAB1, HAS1, DUOX1, CHP1, RIN2, NOX5, IER2, VMO1, MRPS28, RNF225, FBXL6,
COX7A1, SPANXA2, SLC26A11, IRX2, LINC01750, KMT2D, TMEM134, LCE1D, KRTAP5-5, TSPY8, CHST1, TAF4, ASCL1, CEACAM1, NKX3-1, PLPP4, CCNE2, SOX3, CHEK2, GTF2IRD1, BRD2, LYSMD1, CHAMP1, ACBD3, MAP7D2,
CST1, RNF113B, HOXC11, LINC02898, ACP1, ATL1, MAL2, PGRMC2, CAMK2A, FAM171A1, LIPN, BLOC1S2, ZNF541, PAN2, AMN, TMEM82, TECPR1, CBR4, ACOT11, UBXN10, INAFM1, IGF2R, NTMT1, PREB, IGSF3,
PKDCC, SLC43A1, SSBP3, GPAT4, RNF113A, ZBED3, KLHL35, ANXA2, NR0B1, AFM, ERFE, MNX1, PCDH1, PTGFR, HPS6, CENPB, LMO1, NANOS1, C4orf46, FBLIM1, PRKDC, FKRP, KDM6A, TEAD4, SGCZ,
NECAP2, ID4, UNC80, LRRC37A2, PRR34, TAS1R1, SMIM11, C1QTNF8, MOCS1, PM20D1, CLCN6, MAGEA10, SALL1, FMR1, CWC27, GCSAML, OR5T3, JPH3, SSX2IP, SNX32, CTAG2, PEPD, ADD2, WDR45, LUC7L,
TSPY10, TSSC4, NBPF4, NKX2-2, CCSAP, ZNF705B, MORN4, RNASE7, PRKCZ, CHI3L2, BORCS6, MARVELD1, APOLD1, DPP9, MARK2, GOT1, MIEN1, TNFRSF6B, GPR135, RASSF6, FAM117B, SERTM1, TLN1, UCHL5, PRAC2,
RRAGA, TAS2R1, PCCA, KRT80, GPRASP3, DNAJB2, ACTMAP, C1orf52, MAGEB18, LDB3, FAM181A, RBM23, RNF5, FBXW12, PID1, LAMTOR2, GPATCH2L, MAP4K5, ITGA5, SPANXA1, ZAR1L, SLC35A2, TRIM14, FAM76A, SLC44A3,
RASAL1, SPATA25, TTLL2, DEPDC7, ANKRD39, FHL2, AVIL, DPYD, TMEM175, WNT2, LRIG2, PALM3, ANO7, CD164L2, NR4A2, SEPTIN4, PANO1, MAGEC2, HAX1, MAP7D1, SUPT20HL2, FAM229A, SH2D5, NRGN, FNIP1,
SNTB2, DIPK1B, PAGE1, TAS2R7, SOCS3, MDFI, TTC17, OSBPL7, TRIM63, GALR2, UBE2Q1, NUDT15, CEP170B, CIMIP5, HECTD3, LOC389602, RAD23A, CTPS2, LPIN3, NFIC, ANKRD17, NKX2-3, FGR, SPATA31D1, ZDHHC3,
GAB4, ANOS1, EIF4H, ABHD3, GAGE2B, ZNF214, XAGE1A, ZRANB3, SLC12A9, IKZF1, RNF170, IL2RA, LRRC59, CDKN2B, AP4B1, PCDH19, OR4M2, ATG9A, SNED1, ARL6IP4, PNCK, INKA2, FASN, TEKT2, VCF2,
CEPT1, KCP, CYP2C18, STARD3, BPGM, ARIH2, TBC1D5, MOCOS, MT1HL1, GRTP1, LRRC42, MAGIX, SARAF, ALG6, ZNF43, CPEB2, CLIC4, SOD3, BLMH, URAD, TMEM132C, ZNF579, IFI16, NGF, SLC8A1,
RABGAP1L, SLC5A8, SGIP1, LRRC55, TDRD3, PHACTR3, DET1, KMT2C, EIF2B4, PKN2, VEZF1, TMEM44, ZNF850, GOLGA6L2, TLDC2, MUCL1, RASA2, TRABD2B, ADPRHL1, PRSS41, GSTK1, LEMD3, NENF, SYP, ULBP3,
TRNP1, NUAK1, VTI1A, TSTD3P, OR4D11, SULF2, ATG4B, MPP1, USP27X, BCAN, DISP1, ZKSCAN1, LIPM, GP6, FAM110D, ZSCAN30, KCNK9, SPPL2A, HHEX, PRMT2IP, RASA3, UBP1, NT5M, SLC4A11, SLC33A1,
PATJ, ZNF180, RPS6KL1, TMEM127, MAGED2, ADD1, MAGEA9B, RGS7BP, MIGA2, MGAT2, ZNF141, ARSF, PDZD4, TAS2R4, MYO5B, TFPT, DUSP23, MMAB, SS18, TEX36, ATP6V1G3, MLXIPL, PSTPIP1, PAN3, ABCG8,
NSDHL, DELEC1, XKR8, DIRAS3, APCDD1, ZSCAN25, PIGH, CIC, DUSP16, CSRP3, SH2D4B, FLYWCH2, IER3IP1, DELE1, DLAT, PRSS46P, ZNF491, CCND2, ISM1, REG3G, CPZ, MED27, OR6B2, KRTAP12-3, CALHM1,
BCO1, MVD, DPEP1, NHEJ1, ZNF57, THEM5, RER1, PLAAT4, CLMB, DAGLB, PDHA2, CNOT6L, MYT1L, PRPF39, RHCG, ATXN7, ZNF48, CRBN, FAF2, GABRR3, PHF14, DHRS9, FIRRM, MAZ, CDH11,
TIGD7, ZNF699, CTPS1, ARSG, CXCR6, DAZAP1, PRR12, HIVEP1, RUBCN, LRRC75A, PTP4A3, MBD3L2, RO60, HEXA, INSR, GAB3, BOD1L1, MDGA1, REEP6, DDX51, LMF1, ZNF518B, RNF4, MSRA, MDH2,
NUBPL, FSTL3, RAD18, HSPA4, TBXAS1, UBE2W, INTS6L, DYNLT3, ABCC1, HRAS, CERT1, PRPF3, STIP1, KCTD6, NDUFS3, RAB11FIP3, NME6, AP1M1, SLC38A4, ASIC3, MIDN, TBC1D24, HNMT, SPSB3, GIMAP5,
RECQL4, GSE1, DGAT1, DCAF7, COQ7, CDCA7, XPO4, PSTK, LUC7L2, JAG1, MTR, HCN2, BAALC, ZC3HC1, GATAD2B, HMGXB3, CALB1, BRAT1, EEFSEC, USP7, COG7, RBM14-RBM4, CENPS, TAF5L, INTS6,
PMS2, ORM2, CENPX, PPOX, COMMD9, ATP5ME, ORMDL2, PUS1, PARP1, SGSH, MCM9, ZWINT, LYRM1, NDUFS1, LPCAT3, NFE2, NXT1, SLC6A7, POU4F2, NDUFAF6, LRRC14, CHTOP, NDUFB3, FDXR, POLE4,
PET100, WRNIP1, E2F4, CCDC85C, HNF1A, KIDINS220, ECSIT, NCAPD2, PTBP1, CHCHD1, ST3GAL2, HFE, GEN1, POU2F1, ZC3H4, XRCC1, SEPTIN7, SMYD3, TRAM1, ALAD, PARK7, DUS1L, TNFRSF10C, TRIT1, GTPBP6,
APRT, TRIM27, REEP4, THOC6, TNFRSF10B, TPM1, PSIP1, GTF3C5, FANCB, NOTCH1, RCOR1, DNAJC2, NBN, SLC25A19, ELP2, ACAD11, MTHFSD, SPOP, NFYC, CBR3, USP17L22, SEPSECS, BAHD1, G3BP1, RBM5,
CCNL2, IL1B, DNAJC9, MAPK14, SSRP1, CDC73, DCAF15, ARPC4, OAZ1, TFAP4, TNXB, RALGAPA1, DENND1A, TRAF4, CCNF, RBM12, RNASEH2B, PRR5-ARHGAP8, OXSM, PCLAF, RALA, NAXD, SELENOK, UGCG, FGF4,
MT2A, RAD51B, MAFG, PLA2G12A, CHD1, MTCH2, FOXP1, GLRX5, POLE3, SREK1, DKC1, CNOT9, TKT, CCNE1, TIMP1, TRIM2, SPANXD, CALU, FAM50A, RAD51C, B4GALT2, PLRG1, NDUFA1, ZFP36L2, HBS1L,
TNFAIP6, VWA3A, GLS, TBPL1, CXCL10, PGD, RMI2, WDR11, TNPO1, NDUFAF3, UQCRFS1, MAT2A, SUCLG1, KPTN, ATM, ING4, CHD7, AP3B1, ZFR, MRPS25, COX10, DHX38, DDI2, ZFP91, PYROXD1,
PRUNE1, VPS35L, CBX3, TRAIP, MCM8, NDUFA9, PPIL3, CYP24A1, PIH1D1, RNASEH2A, CARM1, NDUFB9, MCEE, RAB9A, CMAS, FANCF, TMED2, FBP1, CYCS, EDC4, PPP2R2A, GEMIN4, MCM3AP, EXO1, PMAIP1,
CXCL2, RFWD3, ZW10, GAB1, ATP5PF, CYC1, RPS27L, GTF2H5, PIK3R2, PREX2, CDC50A, NPRL3, CTBP1, RAD50, GCSH, PSMC3IP, DMAC2, MT1X, EMC2, UBE2T, GYPA, RPUSD4, FKBP1A, GGH, OTUD5,
FAAP24, HLA-DQA1, ADM, TMED10, UFM1, RMI1, CD44, PDIA3, TECR, POT1, C1D, DNAJC7, POLR2E, RAB31, FANCI, ADAT2, SYPL1, ALDOA, GADD45B, ELOF1, LSM10, NDE1, PTPA, TRMT6, EAPP,
KLHDC3, TMSB4X, MEF2D, ERCC6, BNIP3L, HUS1, ATP5F1D, GNA11, CASP4, RFNG, XRCC4, FANCA, USP18, ATP1A1, BLM, SNX11, HSPA14, DUSP8, COX8A, NR2F2, MCM5, RAB35, FANCE, NMNAT1, ERCC2,
MCAT, MRPL12, PGK1, PCBP2, XPA, LONP1, OGDH, CCNL1, PPP6C, RBM18, RPL41, SLC6A3, ASNS, TUBG1, EPO, CHTF8, CD3D, CHMP5, ATP5F1A, DUSP11, SOD2, POLR2K, NLE1, MTG1, GFM2,
GNGT1, SERPINB3, IMPA1, MRGBP, CENATAC, IGFBP7, RUNX1, FECH, COX7A2, COQ5, SMCHD1, MNAT1, MSTO1, NUDT16L1, RPE, RHEB, CD2BP2, SARS2, TPSAB1, CPOX, RARS2, NANS, EIF3E, CHTF18, HLA-A,
SMARCB1, LSM5, BRIP1, GABPB1, GTF2H4, OST4, TPI1, NPRL2, PGM3, FBL, CD8B, PRIM2, XRCC3, AMY2B, ERCC8, NHLRC2, HSPB3, SNAPC1, FANCG, RPP21, NUP37, NGLY1, DRAP1, FTH1, PUM3,
MECR, SDHA, DPH1, ESD, METTL17, TPMT, TEX10, COX16, POLD1, MT1M, WRAP73, TMEM97, SRP14, CKS1B, ADH5, ATP5PD, ATL2, IL1A, BARD1, RPL39L, MRPS2, UROS, HSP90AB1, NIP7, PAICS,
RAD9A, GTF2A2, SETD1A, KPNA2, SEC61A1, SMC5, NAA50, MRE11, MRPS18B, NOLC1, FEN1, HSF1, MRRF, DOLK, DFFB, ATF4, AURKB, WDHD1, RAB5C, PNKP, FANCL, PLK1, PRMT1, SAE1, TBC1D3F,
SAMM50, ELOB, FAAP100, ORM1, HDAC3, UBXN4, GTF2B, PSMD1, VPS25, VAMP3, ELAVL1, VPS28, PCNA, ATG12, TRAPPC3, ANKRD10, COA7, RPS3, VAPB, MRPL41, GSS, PPAN-P2RY11, SNRPA1, FGF13, HSD17B11,
LIPT2, RPL30, MRPL13, TEDC1, BIRC5, POLR2I, SLC25A26, GMPPB, MYC, RUVBL1, FANCC, RPL4, ACO2, PSMD4, IARS2, DPH5, DUT, PFDN2, RPL23, COA6, PET117

Cells: K-562 (Chronic Myeloid Leukemia Cell Line)
Setup: Drug Exposure, 8 Days, Formaldehyde 150.0 µM
Phenotype: response to chemicals
